Set: SARS-BatSRBD_60Hour_23935999_GSE47962
Species: Homo sapiens
Database: Harmonizome dataset GEO Signatures of Differentially Expressed Genes for Viral Infections
Study: GSE47962
Link: http://www.ncbi.nlm.nih.gov/geo/query/acc.cgi?acc=GSE47962
Set type: virus perturbation
Association: gene-virus associations by differential expression of gene following viral infection
Measurement: gene expression by microarray

Increased expression (300):
MPHOSPH8, OFD1, LOC100287704, ZNF552, RRAS2, HES1, DNAJB14, ZKSCAN4, CDH24, LOC100128288, BTN3A2, SYNGR2, RNF114, ZMYM5, TRIM11, SLC35A4, TOB1, MMAB, ASGR2, CDC14C, H6PD, RNF13, DTX4, FAM120C, RAB12,
NMT1, GK5, SP1, CHKB, ESAM, REEP3, GPBP1L1, SNRNP70, TTLL12, CEBPB, SLC29A2, MRPL35, LYSET, SP100, ALKBH4, AUH, RAB43, BTN3A1, RAB8A, SP3, DHRS7, AP3B1, ARF6, DDX17, NPDC1,
MRPS15, SFXN2, N4BP1, LINC00342, KDELR1, POLR2F, NOXO1, MYO18A, LRP6, PQBP1, ATF7IP, CAMTA2, MINDY1, TOMM40L, KRT71, C9orf85, IQCH-AS1, SLC16A7, HAUS4, MSRA, RAI1, PYGO2, SLC6A6, SLC46A1, FARSA,
SNRNP48, ZMYND8, PTPN18, BRICD5, LMO7, TNFRSF14, MRPS11, NT5C2, TRIM41, MMUT, LGALSL, FOXA3, SPINT1, PJA1, ARHGEF10L, ALDH2, GRHL2, ZSCAN30, SREBF2, GDE1, MCM8, BCS1L, FBXO42, CHMP1B, NDUFS2,
IRF2BP1, TSEN54, SUPT6H, RPS2P32, SERP1, RCCD1, NAT9, C6orf62, UBE2D2, IKBKG, ATP5MC3, SIPA1, ZNF512B, LARGE2, NR4A1, HAUS7, RPS25, UBE2K, PREB, EAF2, AACS, SARS1, TRIM68, RAB24, CCDC85C,
TMEM198, FBXO9, RPL28, PRM3, PARP6, MALAT1, CSRNP1, USE1, CBR1, EXOC3, LOC100272216, CSK, PPP2R5C, ATG4D, ACSS2, SLC25A12, IMPDH2, HCN3, NACA2, TRMT2A, STAT6, ELOA, RABEP1, ZNF433, RFNG,
CHMP6, NSMCE3, DDX39A, ARNT, CALCOCO2, APOL3, KLF3, PIM3, UHMK1, RNASET2, PDXDC1, PCK1, PGD, POLR2D, GSE1, UBE2I, NGFR, IP6K2, CCZ1, UBE2G2, LGALS9, ZNF655, LAPTM4B, SNRPA, TXNL4A,
TMEM186, CASKIN2, PRR4, C17orf100, UBE3A, ACVR2A, HOOK2, TRIM38, CIC, RAB3D, SWAP70, RNF207, SAFB2, IDH3B, SH3TC1, TYROBP, SULT1E1, CHMP7, MARCHF9, AKR1A1, MED28, ZNF300P1, LOC100287525, PPP1R8, CKMT1B,
NBPF9, TMEM115, AGFG2, FZD5, GOLGA2P5, HLA-E, GPT2, TOR1AIP1, CPNE5, ATF6B, PFKFB2, LOC100506123, WRAP73, CARMIL1, CHERP, CEACAM19, MTRF1L, SLC35D2, EXOSC2, DHRS13, MLLT6, NACA, ZNF513, COBLL1, S100A6,
TRIM28, PER2, RASSF9, BSDC1, NLGN2, ZNF587, FA2H, FAM185A, RBMXL1, RPS23, UBE2M, MTMR9LP, DCUN1D1, MLXIPL, PRXL2A, SUOX, CGGBP1, AKR1C3, LMF1, NDUFA6, TRUB2, MRPS18A, MYO19, DERL1, KLF5,
TFDP1, KIAA0319L, CLEC3B, FBXW5, WBP2, GCOM1, LDLRAP1, GMPS, SRA1, MLKL, DDX11, TJAP1, MTG1, CCDC149, OSGIN1, MAGEF1, TLE3, RAB5IF, C15orf61, ZNF181, PRICKLE3, IRX2-DT, ARF1, MRPL46, FBXO46,
INSR, TTC19, PCP2, RAB40AL, CTTNBP2NL, SURF6, VPS13A, ACO1, ANP32A, FOXRED2, SCO2, GPHN, SPTLC2, ZDHHC3, SF3A1, VPS9D1, ARFGAP3, C9orf40, MGAT3, TRIM44, STAT5A, RPL15, ALG3, RSL1D1, OVCA2

Decreased expression (300):
ZNF790, KIF3B, KIAA1191, PCDHB14, LRRC18, WNT3, PCDHB11, KLHL9, HSP90AB1, TPRG1L, ZNF93, DYNLT1, SEC22C, NOM1, CEP85L, TUBB, ELP3, KLHL12, SLC31A2, SRD5A3, UBE2L3, RMC1, NOP16, TRNT1, PWP1,
SENP2, TUBA1A, DHX57, ENAH, GUK1, DAD1, SKP1, CD59, FAM149B1, ACAD11, RRAGA, NUDCD3, HIKESHI, APTX, RALB, BTBD8, PCNX1, SOWAHA, DENND5A, HSPA8, PPP2R2D, ARL2BP, ATXN1, HMGA2, WARS1,
METTL8, DYM, MRPS23, POLR2G, NGRN, COQ10A, KATNA1, NUP205, ANAPC5, GEMIN8, CTNNBL1, RARS2, ACTR8, FGF14-AS2, CNN3, ATG12, GRK5, MOSPD1, FLJ21408, METAP2, VEGFC, PPP1CB, LURAP1L, ST3GAL2, TAMM41,
STYXL1, NIPSNAP3A, PBLD, RTL8A, RASA1, CCDC82, EFCAB11, TRIP12, ADAT1, IDS, RHBDD1, NDUFS5, PITHD1, CERS6, ZMYM6, STX7, CD274, LOC100287015, PPP1R21, RIMKLB, ESD, ACTR10, PHTF1, BUD31, WDR91,
SERF1A, FAM86B2, C5orf15, LYRM4, HSBP1, DMKN, DENND2D, VCP, ALMS1, CEP290, BCLAF3, RLN1, MAP9, C2orf42, JRKL, A1BG-AS1, IMPACT, PGBD1, HAUS2, MTMR2, SNHG16, TMEM138, LINC00239, PAFAH1B2, TBC1D19,
ZNF473, TRNAU1AP, TXNDC9, TRIM32, GTF3C6, ANXA2P1, DNM1L, PSMB7, CDK7, RND2, TCP11L1, PSMD2, CCT7, ZSWIM3, MAPK1, GEMIN2, CDADC1, VEZT, VPS41, BAIAP2L1, NEK1, KLHL7, NUP133, THAP1, SH3BGRL,
CANX, H2BC14, LOC100652824, GNL1, CCT8, NCS1, RASAL2, SMARCAL1, CWC27, COX6B2, C1QTNF12, IFT81, PRTFDC1, AP3M2, ASCL3, ELMOD2, HVCN1, BPHL, PDPR, EFCAB12, GCNT4, LRRC37BP1, CUL4B, VPS35, UMPS,
NIP7, SLC2A12, HNF1B, H2BC21, RGS4, PSMC1, WDR86-AS1, FBXO7, RIT1, EID2B, RARS1, DNAJC16, IFT52, PANX1, SLC20A1, PPIL6, SCNM1, TMEM182, RNF2, C10orf67, SUGT1, CCT4, AIMP2, SOAT1, CBFB,
PPP1R14C, IPO5, KXD1, PDE4DIP, FRY, MKS1, CHN1, BRAP, MAPK14, ASPHD2, MNAT1, BRK1, NEK8, PIGO, C17orf75, TBC1D7, OCIAD2, SLC1A4, SPAG9, CNOT9, EXOC4, TPGS2, EIF1AD, SSX2IP, FAM174A,
H2BC10, ITGAL, FAM86C1P, DPH3P1, C6orf141, CMC2, TUBB6, TUSC3, TUBGCP5, PDCL3, TRIM6, CCDC81, SLC2A1, SPAG6, MRPS5, CERS2, RFFL, FUT8-AS1, DYNLT2B, UGDH, TUBA4A, CHST11, TMEM14C, ATL1, TSEN2,
LRRC3, TPST1, XTBD1, SRRD, DYNLL1, CCDC32, CNGA4, CNIH4, TMEM154, EIF3D, NIT2, ZNF25, CTNNA1, TIGD4, NAGS, TIMM23, CHIC2, GLRB, ADSL, OTUD6B, IFNAR2, MDP1, SEL1L, CCDC77, TSPAN3,
IL13RA1, TM4SF1, WASHC3, MAP7D3, MYO1E, LOC100131289, DHX40, MTMR9, DOLK, EMBP1, DRC4, GPAM, KLHDC10, ORMDL2, TTC1, CSTPP1, ABITRAM, PSMD14, NDE1, ZNF233, ZNF69, CREG2, MRFAP1, TUBA1C, SPRING1
